Organism: Homo sapiens
Source: Enrichr library LINCS L1000 Chem Pert
Set type: genes differentially expressed after treatment with a drug or compound
Resource: https://clue.io/

Up-regulated or higher (92):
ABHD5 ADCK2 AGK ALDOC ANKRD36BP2 ANXA11 ARHGAP33 ARHGDIA ARHGEF10 ATP2C1 ATP6V0C ATP9A AZGP1 BABAM2 BBX C11orf71 CCDC59 CD4 CD68 CEP104 CHMP6 CHPF2 CLEC7A COCH COL4A3
DKK3 DRAM1 ELF5 ERBB3 FAM234B FN1 FYN GABRR2 GNAT1 GOSR1 GRN IFNA2 KAT7 KCNAB1 KDM4A KERA KHDRBS3 KHK KIF2A LIMCH1 LMO4 LOC100499177 LOX LSM14A MAB21L1
MACF1 MAU2 MBNL1 MDN1 MPIG6B MRPL24 MSX1 MYLK NPAS1 NR4A2 NRG1 NRIP3 PPP6R1 PRCP PRY PTMA RAB3GAP1 RAD50 RBMS1 RRAGA S100A13 SASH3 SIGLEC8 SPICE1 TAF1A
TEX12 TGM1 TGM2 TLL2 TNFRSF11B TSR3 UTP25 VCL ZNF93 ZNHIT1 ZNHIT3 ZNRF4 ZRSR2 ZSCAN12 ZSCAN16 ZYX ZZEF1

Down-regulated or lower (89):
ZNF821, BNC2, CLN3, SOCS2, GUSBP11, F11, CDHR1, CD40, EHMT1, DPY19L2P2, CCL5, RPAP1, NOC2L, PPP2R3C, ZNF83, RAI14, RRP8, CLU, SKIC8, ERGIC3, GJB5, ATP2B1, BBLN, CEACAM8, CSPG4,
CEP97, SMYD3, EVA1B, ANAPC5, TMEM109, ABCE1, CD209, ASGR2, LYRM1, TMEM258, NRSN2, FAM120A, SMNDC1, ARNT2, METTL4, PLSCR1, FAM163A, GLOD4, C6orf62, ESR1, CRB1, NAV2, JMJD7, CD4, PRKACA,
CACFD1, C14orf93, ATP7A, PIN1, FLAD1, CD81, MAPKBP1, B3GALT1, ATP2A2, FIS1, ELAVL4, PYGL, SHTN1, ATP6V1E1, ANKRD12, CLEC1B, CCL18, FASTKD2, ABCG1, ATOSB, ABI2, EP300, CREB1, CSNK2A1, ALDOA,
BMAL1, NCK2, CASKIN2, DHRS2, BID, USP14, EYA2, SLC35F6, ARPC4, ASAH1, ALDH9A1, CD84, GNG5, CANT1

Gene set: CPC015 PHH 24H-ouabain-10.0
